# CA-17-QL18_0.01uM

Organism: Homo sapiens
Source: Harmonizome dataset NIBR DRUG-seq U2OS MoA Box Gene Expression Profiles
Set type: drug perturbation
Association: gene-drug perturbation associations by differential expression of gene following drug perturbation
Measurement: gene expression by RNA-seq

Dose=0.01uM, (2S)-4-cyclohexyl-2-[[1-[(4-nitrophenyl)methyl]-2-oxo-4,5-dihydro-3H-1-benzazepin-3-yl]amino]butanoic acid, Angiotensin AT2 Antagonists targeting AGTR2 (Novartis, 22878749)

Increased expression (6):
- OAZ1 (ornithine decarboxylase antizyme 1)
- MYL6 (myosin light chain 6)
- XKR7 (XK related 7)
- ARF1 (ARF GTPase 1)
- MYH6 (myosin heavy chain 6)
- CNN3 (calponin 3)

Decreased expression (1):
KHDC1

Link: https://pubchem.ncbi.nlm.nih.gov/compound/22878749
